ZEB1 OE CFPAC1 HUMAN GSE64558 RNASEQ DOWN
Homo sapiens, ChEA3 benchmark signatures

Content: genes that go down after a single transcription factor is knocked out, knocked down or overexpressed (GEO study)

Genes (251):
ABI3BP, ACSL5, ACTN4, ADAM19, ADAM9, AGRN, ALCAM, ALDH1A3, ANO1, ANP32A, ANP32E, ANXA10, ANXA11, ANXA2, ANXA3, ANXA4, AP2B1, APOL1, ARF6, ARHGAP18, ARHGAP23, ASPH, ASPM, B2M, B3GALT5,
B4GALT4, BCAT1, BCL2L1, BHLHE40, CALM2, CALM3, CCNB1, CCND1, CD24, CD44, CD46, CD47, CD74, CDK1, CEACAM6, CENPF, CKAP5, CLIC1, COL18A1, COL4A1, COL4A2, CRABP2, CSE1L, CTNND1, CYB5B,
CYBA, DDIT4, DDX39B, DDX5, DEK, DHCR24, DHRS3, DSG2, EEF1A2, EGR1, EPHA2, EPS8L2, EVPL, EZR, FADS2, FAM3C, FANCI, FDPS, FER1L4, FOS, FUS, GABRP, GALNT10, GALNT2, GAPDH,
GATD3, GNAS, GOLGA8A, GOLGA8B, H2AZ1, H3-3A, HLA-B, HLA-C, HLA-DRA, HLA-DRB1, HMGB1, HMGB2, HMGN2, HNRNPA1, HNRNPA2B1, HNRNPA3, HNRNPC, HNRNPD, HNRNPDL, HNRNPH1, HNRNPK, HNRNPU, IER3, IFI27, IFI6,
IFITM3, IGFBP4, IGFBP7, INF2, IQGAP3, ITGA3, ITGA6, ITGB4, ITPR3, ITPRID2, KIF20A, KIRREL1, KPNA2, KRT19, KRT7, LAD1, LAMA5, LAMB1, LCN2, LDHA, LENG8, LGALS3BP, LIF, LMO7, LPCAT4,
LRRFIP1, LRRK1, MACROH2A1, MALL, MAT2A, MCL1, MELTF, MKI67, MLLT6, MMP7, MPRIP, MPZL2, MT-CO1, MT-CO2, MT-CYB, MUC1, MUC4, MUC5AC, MYO18A, MYOF, MYRF, NASP, NCAPD3, NFAT5, NNMT,
NPEPPS, NPM1, NR2F1, NSD2, NUCKS1, NUCLEOLIN, NUMA1, NUP210, OGT, PABPC1, PABPN1, PADI1, PAICS, PDIA3, PFKFB3, PFN1, PFN2, PGK1, PLAAT3, PLAAT4, PLAT, PLAU, PMEPA1, PPIA, PRC1,
PRPF38B, PRSS23, PSME1, PTMA, PTTG1IP, RACK1, RAI14, RASA1, RBMX, RGS2, RHOB, RNF213, RPL12, RPL19, RPL23, RPL31, RPL36AL, RPL37, RPL37A, RPL4, RPL7A, RPS14, RPS18, RPS20, RPS23,
RPS24, RPS3, RPS6, RPS8, RSL24D1, S100A11, S100A6, SEC14L1, SEMA3A, SEPTIN9, SERBP1, SERPINE2, SLC16A3, SLC22A5, SLC25A37, SMAD3, SMC4, SNX5, SPINT2, SRSF1, SRSF11, SRSF2, STMN1, SULF2, TACC3,
TACSTD2, TAGLN2, TCIRG1, TGFBI, TGM2, TIMP2, TM4SF1, TM4SF4, TMEM123, TMSB10, TMSB4X, TNFAIP2, TNFRSF21, TNS4, TOP2A, TPM1, TPT1, TPX2, TSPAN14, TUBB2A, TUBB4B, U2SURP, UBE2C, UGCG, VMP1,
WWC1
